Quinestrol_SW 1088
Homo sapiens, Harmonizome dataset Tahoe Therapeutics Tahoe 100M Perturbation Atlas

Quinestrol perturbation in SW 1088 cell line (Tahoe Therapeutics)

Set type: drug perturbation
Association: gene-drug perturbation associations by differential expression of gene following drug perturbation
Measurement: gene expression by RNA-seq

Increased expression (100):
COL6A3 HSPA5 HSP90B1 HYCC1 CDH13 DSCAM GFPT1 NDRG1 COL5A1 DLG1 SEC31A ENO1 CALU LOX MACF1 EXT1 ZNF292 FUS CXCL8 CANX RABGEF1 PTPN14 IQGAP1 FAM13A NRXN3
MORF4L2 TRA2A SPAG9 AHR SQSTM1 TTC3 ERO1A FNIP1 KCNMA1 SLC6A6 IMMP2L CALR DST SKIC3 MYH9 AKAP9 ZSWIM6 SETBP1 INTS6 CYLD SMG1 SPTAN1 PGM3 ITGA5 SPTBN1
ZCCHC7 RAB3GAP1 DPYD TENT2 ZMIZ1 GOLGA4 VEGFC CEP192 SLC2A1 TIMP3 PDGFC DNAH11 ADM AUTS2 BRIP1 IFRD1 RYBP CRIM1 ZNF395 LMAN1 GOLGB1 HAPSTR1 TMED9 ABL2 ANKRD36
CNOT8 TMEM39A SND1 ABLIM3 CDK19 DNAJC3 SPOCK1 AOPEP SCAPER STK4 RAB1A MAP3K13 YTHDC1 KYNU MORF4L1 HIVEP3 BAZ2A ARHGEF10 ACVR1 ITGA2 ERLEC1 RPL5 SAMD4A PAPOLA HSPA13

Decreased expression (100):
TMSB10, IGFBP3, MT2A, FN1, GAPDH, VIM, PTPN12, POTEF, SPARC, F3, PKM, FTL, HLA-B, SERPINE1, LOC112694756, IGFBP7, MT1X, EGR1, TFPI, H3-3B, B2M, PTMA, TIMP1, HIF1A, ACTR2,
COL1A2, ZC3HAV1, ITFG1, RTN4, ZBTB20, RPL11, RPLP1, SEPTIN7, TMEM158, TPM4, USP34, SCD, TGFBI, P4HA2, TOP1, RPS6, ZMYND8, RAI1, RNF24, TAX1BP1, TAGLN2, CYB5R3, ARPC2, ITGB1, TOP2A,
UBC, STRN3, NUP58, S100A6, CENPF, RASA3, IFIT3, SCFD2, ZEB1, RPS5, SGIP1, CD63, BCAR1, S100A10, RPL34, RHOA, MSN, FTH1, USP14, BSG, SDC4, P4HA1, ITPR1, RGS17, HIP1,
HLA-C, C1R, SRRM2, ZBTB7A, SEC24B, BRWD1, HSP90AA1, RPL31, TMED4, LOXL2, PIAS1, ARPP19, PHLDA1, RSAD2, RNF216, STK17A, BAZ1B, RAP1A, INHBA, ITGBL1, EDIL3, UBE2E1, MIER1, MGRN1, SMURF1
